Set: CRCGN013_HEPG2_24H:G08
Species: Homo sapiens
Database: Harmonizome dataset Carcinogenome Chemical Perturbation Carcinogenicity Signatures
Description: sodium-nitrite 20.5 um perturbation at 24 h in HEPG2 (Carcinogenome)
Set type: small molecule perturbation
Association: gene-small molecule perturbation associations by differential expression of gene following small molecule perturbation
Measurement: gene expression by L1000 assay

Increased expression (15):
ABCC5, HERC6, C2CD2, CHN1, NUDT9, MLLT11, LCN2, GPATCH8, VGLL4, SLC27A3, IGHMBP2, USP18, FPGS, KIF20A, TREM1

Decreased expression (19):
- ST6GALNAC2 (ST6 N-acetylgalactosaminide alpha-2,6-sialyltransferase 2)
- ZDHHC6 (zDHHC palmitoyltransferase 6)
- CCNB2 (cyclin B2)
- DHRS7 (dehydrogenase/reductase 7)
- DSG2 (desmoglein 2)
- NGRN (neugrin, neurite outgrowth associated)
- IARS2 (isoleucyl-tRNA synthetase 2, mitochondrial)
- LDHD (lactate dehydrogenase D)
- PCNA (proliferating cell nuclear antigen)
- ZNF586 (zinc finger protein 586)
- FIS1 (fission, mitochondrial 1)
- EGF (epidermal growth factor)
- GNAS (GNAS complex locus)
- HMGCS1 (3-hydroxy-3-methylglutaryl-CoA synthase 1)
- TLE1 (TLE family member 1, transcriptional corepressor)
- TOR1A (torsin family 1 member A)
- SCCPDH (saccharopine dehydrogenase (putative))
- AZGP1 (alpha-2-glycoprotein 1, zinc-binding)
- NEUROG1 (neurogenin 1)
